Organism: Homo sapiens
Source: Enrichr library LINCS L1000 Chem Pert Consensus Sigs
Set type: genes differentially expressed after treatment with a drug or compound
Resource: https://maayanlab.cloud/sigcom-lincs/#/Download

Up-regulated or higher (233):
CDK2AP2, PSAT1, CLDN3, SLC7A1, ASS1, DHRS7, KRT19, ASCL1, CXCL12, IQGAP1, GAS6, NME4, PDGFC, MYB, SERP1, CEBPG, CRABP1, TSPAN8, PIP4K2A, MSRB2, HYOU1, UGT2B15, EMID1, PROM1, BASP1,
TENT5A, ATF5, SRPX, MANF, PLOD2, AMDHD2, B9D1, PRUNE2, ZNF580, MOXD1, ALDH2, HDDC2, EMX2, ZNF248, OPHN1, NEBL, STX7, PTP4A3, TFF1, EIF4EBP1, PHGDH, RASGRP3, PLP2, TARBP1, TMEM214,
DCLK1, TRAF5, COL4A5, SOSTDC1, IL2RB, EPX, ADAMTS1, SEL1L3, SH3BGR, XPOT, CD163, HOXB6, TARP, MYCN, SLC39A4, MTHFD2, CEBPB, PLOD1, OXTR, KLF5, SLC38A10, SELPLG, CYBA, UGT2B17, WWOX,
IFI27, GRIA2, SPINT2, CTSG, RNASET2, PHACTR1, PRDX4, PNMA8A, SNCA, UFM1, PFN2, GULP1, DNASE2, IL13RA1, MS4A4A, ANK2, ENO2, PMP22, NUCB2, ALOX5AP, IL1R2, TFF3, MZB1, KLK5, SRPRB,
ENPP4, STC2, DIP2C, DES, CFB, PNOC, SSR4, TNFRSF11B, BCHE, KLK6, DLK1, TPBG, TRIB3, HERPUD1, PERP, PLAAT3, EXOSC8, FGF13, LARP6, SLC25A36, RAB32, HNRNPA3, FZD7, CHAC1, DUSP3,
TNFSF13, DDIT3, MYDGF, MS4A6A, SLC38A1, PYCR1, KDELR3, FAM171A1, PJA2, ASNS, UGT2B28, RNASE1, RNASE3, JPT2, DSP, IGFBP2, ATF4, HOXB7, CST7, DUSP22, PROSER1, SCD5, PLCB1, DPYSL3, EIF2D,
ALCAM, SYNGR2, SDF2L1, ZNF274, RND3, IDO1, SLC7A5, GTF3A, CPS1, MFAP2, FKBP2, SHMT2, FNDC3A, HEPH, IFITM1, HBB, LTF, HDAC9, STAB1, CAPN6, AUTS2, SEL1L, MACF1, BHLHE41, FAM162A,
CDH3, TENT5C, FABP4, POPDC3, PADI2, TMEM45A, PAPSS2, CNN1, VSIG4, TYRP1, S100A12, PRAME, ERO1A, RARRES1, CLDN7, MTMR4, EXOSC4, HBD, SCYL3, BNIP3, SLC67A1, TNFSF4, NUPR1, AK4, PPARG,
CST3, GYPC, MBNL2, ALG5, ISG15, HSPH1, PSMA5, TSPYL5, S100A6, C2CD5, IFRD1, MAP7, CALB1, IRF4, PCK2, SEMA3C, RAP2A, S100P, SLC1A5, ICA1, IPO13, RABAC1, SLC7A11, TIMM9, LDB3,
CBS, JUP, SEC63, ISG20, CANX, ACTC1, TNFRSF17, SH3BGRL

Down-regulated or lower (244):
AAMDC, ABCC5, ACAD8, ACAT2, ACSL3, ACTA2, ACVR1B, ADAM10, ADD3, AEBP1, AGT, AHNAK2, AKAP7, ALDH1A3, ALDH3A1, ALDH3A2, ALDH4A1, ALOX5, AMPH, AOPEP, AQP3, ARG2, ARHGDIB, ARHGEF6, ATF3,
ATP1B3, ATP6V0D1, ATP6V1D, BAMBI, BEX1, BEX3, BTG2, CADM1, CARD10, CCN1, CD40, CD52, CD69, CD83, CD9, CDKN1B, CDS1, CELSR1, CEMIP2, CES1, CHI3L1, CLEC11A, CNN3, COTL1, CPA3,
CSPG5, CSRP2, CXCL2, CYB5A, CYP1A1, CYP1B1, CYP4B1, DBI, DGKA, DHRS2, DLX2, DPY19L1, DUOX2, DYNC1LI1, EHD1, EIF4G1, ELOVL2, ELOVL5, EMP2, EMP3, ENAH, FABP5, FADS2, FBXW7, FDX1,
FGFR3, FN1, G0S2, GALNT6, GATA6, GBP2, GLIPR1, GLUD2, GNA11, GOLM1, GPRC5A, GPX2, GPX3, GRK5, GSTA1, GSTA4, GSTM3, GSTT1, HMG20B, HMGCS1, HNRNPA1, HOXC6, HPCAL1, HPGD, HSD17B11,
HSPB8, ID1, ID3, IER3, IFI16, IKZF1, IL1RN, INHBA, INPP5F, INSIG1, JAK1, JPT1, KCNJ16, KLF2, LAMA3, LAMB1, LAPTM4B, LBH, LEF1, LGR4, LPAR2, LPL, LSM6, LTA4H, LUM,
LYPD1, LYZ, MAFB, MARCKSL1, MATN2, MEX3D, MMD, MOK, MSMB, MSMO1, NAA15, NAT1, NCOA3, NDNF, NEFH, NFE2L2, NID1, NKX3-1, NLK, NOTCH1, NQO1, NSDHL, NTS, NUDT4, NUSAP1,
OPN3, PAK1, PALLD, PALMD, PBX3, PHLDA1, PIR, PLAC8, PLIN2, PLLP, PLPPR1, POLR2E, PPFIBP2, PPP1CC, PSD3, PTGER4, PTGES, PTPRC, PTPRZ1, PVALB, RAB11FIP1, RAB4A, RAP1GAP, RAP1GDS1, RAPGEF4,
RARA, RBM34, RCBTB2, RET, RGCC, RIT1, RNF128, RRP12, RTN1, S100A10, SALL1, SC5D, SCAF11, SCARB1, SCGB1A1, SCGB2A1, SDC2, SDC4, SERPINA1, SERPINA5, SERPINB2, SFTPB, SGK1, SHISAL1, SHOX2,
SLC2A6, SLC30A1, SLC34A2, SLC47A1, SLPI, SMAD3, SMPDL3A, SOBP, SORD, SPTAN1, SQLE, SSBP2, ST3GAL5, ST6GAL1, STIMATE, STK10, STK17A, STXBP6, SUPV3L1, TAGLN, TCF7L2, TGFB1, TGFBI, TIMP3, TIPARP,
TKTL1, TMEM100, TMEM164, TMEM255A, TMSB15A, TMT1A, TNC, TNFRSF21, TOB1, TP53I3, TRIM2, TUBA1A, TUFT1, TXNRD1, UBE3C, USP3, VDR, VTCN1, ZYX

Gene list: Stemregenin-1
